# Indacaterol (maleate)_NCI-H596

Organism: Homo sapiens
Source: Harmonizome dataset Tahoe Therapeutics Tahoe 100M Perturbation Atlas
Set type: drug perturbation
Association: gene-drug perturbation associations by differential expression of gene following drug perturbation
Measurement: gene expression by RNA-seq

Indacaterol (maleate) perturbation in NCI-H596 cell line (Tahoe Therapeutics)

Increased expression (98):
- ASPH (aspartate beta-hydroxylase)
- ELL2 (elongation factor for RNA polymerase II 2)
- EPS8 (EGFR pathway substrate 8, signaling adaptor)
- GBE1 (1,4-alpha-glucan branching enzyme 1)
- CD109 (CD109 molecule)
- FLNB (filamin B)
- AGAP1 (ArfGAP with GTPase domain, ankyrin repeat and PH domain 1)
- GPRC5A (G protein-coupled receptor class C group 5 member A)
- NDRG1 (N-myc downstream regulated 1)
- FAM13A (family with sequence similarity 13 member A)
- STC1 (stanniocalcin 1)
- ANKRD12 (ankyrin repeat domain 12)
- ROBO2 (roundabout guidance receptor 2)
- ESYT2 (extended synaptotagmin 2)
- KMT2C (lysine methyltransferase 2C)
- FMNL2 (formin like 2)
- LDHA (lactate dehydrogenase A)
- ANKIB1 (ankyrin repeat and IBR domain containing 1)
- TOP1 (DNA topoisomerase I)
- ANKRD11 (ankyrin repeat domain 11)
- RAP1B (RAP1B, member of RAS oncogene family)
- PGK1 (phosphoglycerate kinase 1)
- IMMP2L (inner mitochondrial membrane peptidase subunit 2)
- SEC31A (SEC31 homolog A, COPII component)
- P4HA1 (prolyl 4-hydroxylase subunit alpha 1)
- ERC2 (ELKS/RAB6-interacting/CAST family member 2)
- HSP90B1 (heat shock protein 90 beta family member 1)
- ARID4B (AT-rich interaction domain 4B)
- GOLGA4 (golgin A4)
- FTL (ferritin light chain)
- GNPDA1 (glucosamine-6-phosphate deaminase 1)
- SPAG9 (sperm associated antigen 9)
- WAC (WW domain containing adaptor with coiled-coil)
- MAP4K4 (mitogen-activated protein kinase kinase kinase kinase 4)
- CAMTA1 (calmodulin binding transcription activator 1)
- DSCAM (DS cell adhesion molecule)
- KMT2E (lysine methyltransferase 2E (inactive))
- CTNNA1 (catenin alpha 1)
- TAX1BP1 (Tax1 binding protein 1)
- LMO7 (LIM domain 7)
- SETD5 (SET domain containing 5)
- HMGA2 (high mobility group AT-hook 2)
- ANKHD1 (ankyrin repeat and KH domain containing 1)
- UBR5 (ubiquitin protein ligase E3 component n-recognin 5)
- CNOT4 (CCR4-NOT transcription complex subunit 4)
- PLOD2 (procollagen-lysine,2-oxoglutarate 5-dioxygenase 2)
- BNIP3L (BCL2 interacting protein 3 like)
- PKM (pyruvate kinase M1/2)
- AKAP12 (A-kinase anchoring protein 12)
- NPM1 (nucleophosmin 1)
- NUP58 (nucleoporin 58)
- KDM3A (lysine demethylase 3A)
- USP34 (ubiquitin specific peptidase 34)
- PRKCA (protein kinase C alpha)
- ROBO1 (roundabout guidance receptor 1)
- FNDC3B (fibronectin type III domain containing 3B)
- TNKS (tankyrase)
- DOCK5 (dedicator of cytokinesis 5)
- DLG1 (discs large MAGUK scaffold protein 1)
- KANSL1 (KAT8 regulatory NSL complex subunit 1)
- SRRM2 (serine/arginine repetitive matrix 2)
- GLG1 (golgi glycoprotein 1)
- GSK3B (glycogen synthase kinase 3 beta)
- GOLGB1 (golgin B1)
- MYCBP2 (MYC binding protein 2)
- EIF1 (eukaryotic translation initiation factor 1)
- TRIO (trio Rho guanine nucleotide exchange factor)
- NAMPT (nicotinamide phosphoribosyltransferase)
- CUX1 (cut like homeobox 1)
- PTK2 (protein tyrosine kinase 2)
- EIF3A (eukaryotic translation initiation factor 3 subunit A)
- OXR1 (oxidation resistance 1)
- PARD3 (par-3 family cell polarity regulator)
- RNASE1 (ribonuclease A family member 1, pancreatic)
- HIVEP2 (HIVEP zinc finger 2)
- USP3 (ubiquitin specific peptidase 3)
- ITGB1 (integrin subunit beta 1)
- REV3L (REV3 like, DNA directed polymerase zeta catalytic subunit)
- HNRNPA2B1 (heterogeneous nuclear ribonucleoprotein A2/B1)
- ZBTB20 (zinc finger and BTB domain containing 20)
- GPHN (gephyrin)
- RAB7A (RAB7A, member RAS oncogene family)
- JMJD1C (jumonji domain containing 1C)
- ROCK1 (Rho associated coiled-coil containing protein kinase 1)
- RPS6 (ribosomal protein S6)
- CAVIN1 (caveolae associated protein 1)
- PABPC1 (poly(A) binding protein cytoplasmic 1)
- MAML2 (mastermind like transcriptional coactivator 2)
- RPL23 (ribosomal protein L23)
- WSB1 (WD repeat and SOCS box containing 1)
- FMN1 (formin 1)
- COG5 (component of oligomeric golgi complex 5)
- UACA (uveal autoantigen with coiled-coil domains and ankyrin repeats)
- DOCK4 (dedicator of cytokinesis 4)
- ANXA2 (annexin A2)
- NKD1 (NKD inhibitor of Wnt signaling pathway 1)
- PITPNC1 (phosphatidylinositol transfer protein cytoplasmic 1)
- HNRNPH1 (heterogeneous nuclear ribonucleoprotein H1)

Decreased expression (100):
- FN1 (fibronectin 1)
- PDE4D (phosphodiesterase 4D)
- VIM (vimentin)
- PDE3A (phosphodiesterase 3A)
- TPT1 (tumor protein, translationally-controlled 1)
- GAPDH (glyceraldehyde-3-phosphate dehydrogenase)
- EFNA5 (ephrin A5)
- EXT1 (exostosin glycosyltransferase 1)
- PSD3 (pleckstrin and Sec7 domain containing 3)
- NALF1 (NALCN channel auxiliary factor 1)
- DPP10 (dipeptidyl peptidase like 10)
- TXNIP (thioredoxin interacting protein)
- HDLBP (high density lipoprotein binding protein)
- KIF5B (kinesin family member 5B)
- SLC2A3 (solute carrier family 2 member 3)
- RPS24 (ribosomal protein S24)
- SLC38A2 (solute carrier family 38 member 2)
- RPL26 (ribosomal protein L26)
- SLC38A1 (solute carrier family 38 member 1)
- TGFBI (transforming growth factor beta induced)
- CALR (calreticulin)
- LIMS1 (LIM zinc finger domain containing 1)
- RBM25 (RNA binding motif protein 25)
- PTMA (prothymosin alpha)
- RTN4 (reticulon 4)
- HSP90AA1 (heat shock protein 90 alpha family class A member 1)
- CEP170 (centrosomal protein 170)
- TMSB10 (thymosin beta 10)
- ARID1B (AT-rich interaction domain 1B)
- CCNI (cyclin I)
- MACF1 (microtubule actin crosslinking factor 1)
- ERO1A (endoplasmic reticulum oxidoreductase 1 alpha)
- NAP1L1 (nucleosome assembly protein 1 like 1)
- WDFY3 (WD repeat and FYVE domain containing 3)
- CD55 (CD55 molecule (Cromer blood group))
- POLR2A (RNA polymerase II subunit A)
- EEF2 (eukaryotic translation elongation factor 2)
- DCBLD2 (discoidin, CUB and LCCL domain containing 2)
- PUM2 (pumilio RNA binding family member 2)
- SAMD4A (sterile alpha motif domain containing 4A)
- VCL (vinculin)
- CANX (calnexin)
- GLIS3 (GLIS family zinc finger 3)
- CDH13 (cadherin 13)
- AHNAK (AHNAK nucleoprotein)
- UBC (ubiquitin C)
- MYOF (myoferlin)
- TMEM165 (transmembrane protein 165)
- RNF213 (ring finger protein 213)
- B2M (beta-2-microglobulin)
- ADAMTS6 (ADAM metallopeptidase with thrombospondin type 1 motif 6)
- NFAT5 (nuclear factor of activated T cells 5)
- SP100 (SP100 nuclear body protein)
- CD44 (CD44 molecule (IN blood group))
- LMNA (lamin A/C)
- ASH1L (ASH1 like histone lysine methyltransferase)
- ACTN4 (actinin alpha 4)
- RPL37A (ribosomal protein L37a)
- SMYD3 (SET and MYND domain containing 3)
- MED13 (mediator complex subunit 13)
- KCNQ5 (potassium voltage-gated channel subfamily Q member 5)
- MORF4L2 (mortality factor 4 like 2)
- OGA (O-GlcNAcase)
- MMAB (metabolism of cobalamin associated B)
- MED13L (mediator complex subunit 13L)
- EIF2AK2 (eukaryotic translation initiation factor 2 alpha kinase 2)
- MYO10 (myosin X)
- SEMA3A (semaphorin 3A)
- EGFR (epidermal growth factor receptor)
- RPS27A (ribosomal protein S27a)
- PPFIA1 (PPFI scaffold protein A1)
- COL6A3 (collagen type VI alpha 3 chain)
- SH3KBP1 (SH3 domain containing kinase binding protein 1)
- YWHAZ (tyrosine 3-monooxygenase/tryptophan 5-monooxygenase activation protein zeta)
- NR3C1 (nuclear receptor subfamily 3 group C member 1)
- MAML3 (mastermind like transcriptional coactivator 3)
- MAP4 (microtubule associated protein 4)
- ZNF292 (zinc finger protein 292)
- RABGEF1 (RAB guanine nucleotide exchange factor 1)
- MT2A (metallothionein 2A)
- INHBA (inhibin subunit beta A)
- ZNF609 (zinc finger protein 609)
- GLS2 (glutaminase 2)
- ADAM10 (ADAM metallopeptidase domain 10)
- COL6A1 (collagen type VI alpha 1 chain)
- RPLP1 (ribosomal protein lateral stalk subunit P1)
- UBE2D3 (ubiquitin conjugating enzyme E2 D3)
- PTPN12 (protein tyrosine phosphatase non-receptor type 12)
- MYO6 (myosin VI)
- RPL31 (ribosomal protein L31)
- TXNRD1 (thioredoxin reductase 1)
- ZSWIM6 (zinc finger SWIM-type containing 6)
- RLF (RLF zinc finger)
- ACTG1 (actin gamma 1)
- UBE2E2 (ubiquitin conjugating enzyme E2 E2)
- ARHGEF12 (Rho guanine nucleotide exchange factor 12)
- GPC6 (glypican 6)
- ATP2B1 (ATPase plasma membrane Ca2+ transporting 1)
- SMAD3 (SMAD family member 3)
- HSP90AB1 (heat shock protein 90 alpha family class B member 1)
